Gene list: BRD-K84158675
Species: Homo sapiens
Database: Harmonizome dataset LINCS L1000 CMAP Chemical Perturbation Consensus Signatures
Set type: small molecule perturbation
Association: gene-small molecule associations by differential expression of gene following small molecule perturbation
Measurement: gene expression by L1000 assay

Increased expression (330):
RFNG KRT32 MGST2 EGLN3 PEX11A GRIN2C PTPRF ANGPT2 PHKA1 ADGRB2 SFMBT1 PTPRK RHPN1-AS1 ATP1B2 TP53AIP1 LINC00474 SCAI ARNT2 SLC16A10 CIAO3 ADAT1 PGK1 SLC27A6 IFNA14 FABP7
FAM234B JPH2 CD44 P2RY4 LHCGR ADAM11 EFNA4 RNH1 HRK AGFG2 ACD ALDH3B2 SCN8A SIDT1 SYBU TRIM45 FRMD4A POM121L9P NR2E1 ZBTB24 ANGPTL4 GRIA1 B3GALT1 BRWD1 SORCS3
FAM76A MANBA ELOVL4 CACNG1 FGF2 ASB4 KIAA0753 FAT1 SLITRK2 LAMB4 BCO1 CALML5 HNRNPH1 TRADD FBXO38 ZNF235 GGA2 CXADR LRTM1 HNF4G JOSD1 CAMSAP2 DCLK2 MCHR1 CENPBD2P
TKFC BAIAP3 TBX5 CNNM1 OCM2 SLC25A22 TESK1 RYR3 LINS1 GPC5 ZNF343 CELSR1 HTR4 RPS6KA6 GTPBP10 SNCB ZNF557 IPPK IKZF2 HSF4 MC2R OGDH CTNNB1 SCN2A MID2
ANG BTNL2 CYP4B1 OR3A1 IFNA21 NBEA LHX2 TMEM45A GRIA3 ADTRP PDE11A PLAC1 PON3 DNMT1 SEMA3E SLC4A8 DGKG MT3 SMAD5-AS1 TNFRSF11A PCLO PKP2 GPR15 AMBN CAV1
COQ8B STAT2 ZNF354A CABIN1 CBY1 GRID2 SNRPN METTL16 EPHB4 SH3GLB2 FSHR EFNA3 CST5 RCAN3 CRYGA FASN GABRB1 VIP MYBPC1 PRKCE THRB ZNF562 MATCAP2 LYZ GJA1
ALX4 ATP6V0D1 COQ6 FGF5 MAPT ZNF204P CLCA1 PCDHB1 MAPK11 DNMT3L KRT19 CRHR2 SLC28A2 GPD2 MDM4 CACNG2 IGFBP3 EXPH5 TAB1 MICAL3 STC2 NUFIP1 KRTAP2-4 VTCN1 ZNF675
TRPM8 GPRASP3 SNX13 TRIM2 DOCK3 SLC6A7 ZNF614 CA5A MAPKAPK5-AS1 SUSD4 NR5A2 PAFAH2 EPB41L4A ZNF471 SKIL HMOX1 SYK CCDC82 KIAA1549L NDUFA6 RLBP1 L1CAM DOC2A CACNB2 PRR11
RPE65 KREMEN2 ADAMTS12 SLC12A5 CNTNAP1 GOLGA2P5 FBXL6 CRYBB2P1 HILPDA TMEM147-AS1 TACR2 ATP8B1 KRT85 PLEKHS1 CFAP44 IL13RA2 PLP2 VGF UBQLN4 SEC14L2 SSX2IP BET1L WNT16 GOLGA6A LRRC49
NDST3 GPLD1 ZNF74 TGM4 KIF13A FAR2 NEK2 TRABD TSN ERN1 ZNF573 UBQLN2 SEC14L1P1 DRC4 TUBAL3 PAX6 SH3BGRL RORC PHEX TAS2R3 MUC3A GPM6A SEC14L4 CDH10 GPR31
CSNK1D POU2F3 CDON PGM5 CACNA1E MC5R PLXNB3 NEU3 ZNF440 OR5I1 SLC2A11 SMPD2 PTMA H4C1 TBX1 ZNF180 ABCD2 ANKH PTGES3 BTBD18 CACNB1 SNX29 MPZ SNRPD3 ZNF480
NXPH4 PIAS1 APBB3 ZP2 FBXL18 CLUHP3 MAGIX NUP58 GABRA4 HSD17B2 CCDC177 KDM6B SS18L1 USP27X NR1H4 CRYBA1 CRB1 ADAP1 SIM2 TUBG2 MMP11 DGKQ TPRA1 FOXF2 CBX8
CDADC1 ATP2B2 ZSCAN31 IL23A SUN1 ZGPAT KRT20 SIRPA TULP2 SIRT7 ATP1A2 CBFB ZFP2 ANTKMT CELSR3 ORAI2 MARF1 VAV2 SHC1 IQSEC2 ANKEF1 OPCML NAGK IL1R2 STARD5
RASGRF1 LRP1B BRINP3 CNOT6 DPEP2

Decreased expression (182):
DHRS1, ZCCHC24, LAPTM4B, MBOAT2, VCAN, SPX, ALX1, ZEB2, GCNT1, PRKX, AIM2, GCA, POFUT1, KIF13B, SEPTIN11, PRSS1, NOX5, SELP, PLAGL2, CLDN16, APLNR, KCNA5, PITRM1, OLFML3, SMARCD1,
TEX30, CYTIP, AFG3L2, SORD, ZDHHC18, CCT7, INTS9, TM9SF4, OSBPL9, CISD1, TP53TG5, COL14A1, SLC12A8, OLFML2B, FZD1, MPPE1, RBM23, NUDT4, ABCC4, CDYL, RBM19, PAOX, MUL1, CH25H, GIMAP4,
PNMA1, CCT4, CUZD1, PHLDB1, MSL3, FAM171A1, NDRG3, ARID4A, RNLS, ATP7B, PIGK, SLC28A1, PIK3CG, GTF2IRD1, DENND5A, LARS2, THOC1, AURKC, BEX3, PDGFRB, CLDN10, KCNA10, TTC27, GALNT1, EXTL2,
C5orf15, CACNA1G, LHFPL6, APOO, CCDC25, CSTPP1, ANXA7, BIN1, KMT5B, INS, ITGBL1, CCN3, MAGED1, BICC1, DYRK2, EIF4G3, BTN2A3P, MAEA, BCL7B, RBBP8, PHTF1, RPL28, GAREM1, PHB1, WNT2,
XCL1, ADD1, TEX261, KCTD7, MSANTD2, KIF1B, AMOTL2, VPREB1, SVIL, MBIP, LRP6, CREB3L1, BTN3A2, CCL19, KCNJ15, KIF2A, PPA1, IL22, CTF1, C3orf18, RIN2, NME5, PFDN4, MSRB2, TCEAL4,
DEFB1, PSMG2, HECTD4, POLA1, RNF144A, HSP90AB1, FRMD4B, HTT, HOXA1, LAMC2, PTPN2, ANAPC5, DDHD2, CCN4, WIPF1, RAP2A, NDN, RFX3, YES1, TGFB3, TRPV2, LUZP1, ZNF592, P3H1, DGCR11,
COCH, DSC2, PSTPIP1, ENTPD3, C11orf24, CCL4, CCL13, GSTM5, CD244, GZMA, P2RY13, PTPRN2, ADAMTS5, C14orf93, CRISPLD2, MYOD1, NDUFA10, MON2, VPS52, FBN1, PKP4, NAP1L3, GNL1, PPP2R2A, LYRM1,
HDDC2, TNFAIP6, UTP11, GARRE1, LY6G6D, C1GALT1, OGDHL
